# OLIG3

Organism: Homo sapiens
Source: Harmonizome dataset CM4AI KOLF21J CRISPRi Gene Perturbation Atlas
Set type: gene perturbation
Association: gene-gene perturbation associations by differential expression of gene A following perturbation of gene B
Measurement: gene expression by RNA-seq

oligodendrocyte transcription factor 3.  (NCBI Entrez Gene Database, 167826)

Increased expression (233):
PCDHA3, CD19, TMEM176A, UGT1A5, UGP2, TMEM244, ZNF467, SIRPB2, C8orf48, CXorf65, CDKN2B, TKTL1, BSND, WDR83, RAB44, ZNF436, DPF3, SLC22A16, TPBGL, SIX2, TMPRSS11D, HMGCLL1, ENPP6, CD5, CHRND,
UCP1, ARHGAP36, HBB, UBE2B, TREML1, TREML2, IL2RG, ACOT12, TAX1BP1, MYO16, LGALS2, RSPH1, ATP1A4, SMDT1, GNRHR, ASB17, CIITA, GYPB, ARHGEF15, CXCL2, GADL1, GLRA3, KCNE4, MEIKIN, S100A5,
GNRH2, ETV7, LOC124900192, MARS1, ELFN2, ARX, GBP4, YPEL4, ROPN1B, ST6GALNAC1, GPR34, ACER1, STMN4, FMOD, ANGPTL8, RACK1, SPMIP10, DRC5, CPNE8-AS1, CIMAP1D, LOC124903372, C20orf204, H2AC1, ODAD3, DEFB131B,
EPOP, CCN3, TAF9B, CEACAM8, CCR4, SLC12A3, RASAL3, GLP2R, KLRF1, NPIPB9, OR2AT4, CATSPER3, TNFRSF14, NXPE1, ITK, TACR2, OR10K2, RPS8, FOXC2, ATP4B, HTR3B, OR7D2, AIMP2, CSAG3, HNF1A,
GDF9, LRRC73, C9, CLDN9, CD177, CLEC4C, MAB21L1, CYS1, TRIM55, IRGM, RSPH10B, C2CD4D, PCDHGA7, SHISA8, AGXT2, APOC2, TREH, TRADD, RSAD2, CLIC5, HAMP, TCEA1, CST7, CLRN2, ICAM3,
OR10R2, ERICH6B, SULT2A1, MUC17, IL40, TEKT2, ZFP41, SNRPD3, IGIP, INSL6, PPFIA4, KCNA5, CASQ1, CDC34, TTC22, GOLGA8K, C1orf105, CSF1R, CCNI2, HOPX, TTC16, CHST3, TPPP2, PDCD1LG2, ZNF514,
PGR, BCL2L15, SH2D1A, SH2D1B, LY6G6C, NLRP5, PITX3, CBR1, RALA, RHOC, ST18, TWIST1, SNAI2, TMPRSS12, KRT40, IL33, IGF2BP1, CACNG3, TRAF3IP3, NRGN, MEIOB, VPREB3, CLNK, IL17B, PCDHGA12,
TMEM45B, NPB, MT1X, SLC10A4, FAM9C, ACKR2, TBC1D28, RNF224, CRYAA, GCM1, DNAH2, CD86, EMC4, KMO, ZNF681, CRLS1, ZNF792, PBX2, E2F4, IFITM1, GCSAM, MRPL50, MATCAP2, NEFL, ADCYAP1R1,
GPR179, TSC2, ATG4D, MSANTD1, MAP2, SRSF9, TMEM214, PMM1, RERE, GAS2L1, RPS10, RUSC2, PSMB6, TMEM68, GREB1L, SMTNL2, DLD, CD72, HAGH, POLH, TEAD1, JUNB, UPK2, APBB1, ECI2,
B2M, TBC1D13, CHTOP, TMT1A, IER3, ARPP19, NOTO, CTNNAL1

Decreased expression (120):
- LEMD3 (LEM domain containing 3)
- AFAP1 (actin filament associated protein 1)
- LRRTM1 (leucine rich repeat transmembrane neuronal 1)
- TOR4A (torsin family 4 member A)
- NUAK1 (NUAK family kinase 1)
- H2BC8 (H2B clustered histone 8)
- RUNX1T1 (RUNX1 partner transcriptional co-repressor 1)
- GAL3ST4 (galactose-3-O-sulfotransferase 4)
- SEC22B (SEC22 homolog B, vesicle trafficking protein)
- ATP6AP2 (ATPase H+ transporting accessory protein 2)
- ETNPPL (ethanolamine-phosphate phospho-lyase)
- RASL12 (RAS like family 12)
- SFXN3 (sideroflexin 3)
- MT1E (metallothionein 1E)
- MSI2 (musashi RNA binding protein 2)
- PCGF6 (polycomb group ring finger 6)
- RPP21 (ribonuclease P subunit p21)
- MAST1 (microtubule associated serine/threonine kinase 1)
- ANKRD11 (ankyrin repeat domain 11)
- STAG1 (STAG1 cohesin complex component)
- EPSTI1 (epithelial stromal interaction 1)
- CTDSPL (CTD small phosphatase like)
- SS18L1 (SS18L1 subunit of BAF chromatin remodeling complex)
- KCNH4 (potassium voltage-gated channel subfamily H member 4)
- LZTS1 (leucine zipper tumor suppressor 1)
- LRRCC1 (leucine rich repeat and coiled-coil centrosomal protein 1)
- CACNG4 (calcium voltage-gated channel auxiliary subunit gamma 4)
- TRIM38 (tripartite motif containing 38)
- CHRNA9 (cholinergic receptor nicotinic alpha 9 subunit)
- EPHA7 (EPH receptor A7)
- DNAJC30 (DnaJ heat shock protein family (Hsp40) member C30)
- LAT (linker for activation of T cells)
- H2AC21 (H2A clustered histone 21)
- HPCA (hippocalcin)
- C1QTNF12 (C1q and TNF related 12)
- EEIG2 (EEIG family member 2)
- C22orf39 (chromosome 22 open reading frame 39)
- CHERP (calcium homeostasis endoplasmic reticulum protein)
- GYG1 (glycogenin 1)
- PCDHGA5 (protocadherin gamma subfamily A, 5)
- THOC1 (THO complex subunit 1)
- KIF3B (kinesin family member 3B)
- PSD (pleckstrin and Sec7 domain containing)
- GRIA1 (glutamate ionotropic receptor AMPA type subunit 1)
- INMT (indolethylamine N-methyltransferase)
- DOCK10 (dedicator of cytokinesis 10)
- PYGO1 (pygopus family PHD finger 1)
- SNX22 (sorting nexin 22)
- RBMS3 (RNA binding motif single stranded interacting protein 3)
- ZAR1L (zygote arrest 1 like)
- KCNG2 (potassium voltage-gated channel modifier subfamily G member 2)
- TMEM229A (transmembrane protein 229A)
- GCC2 (GRIP and coiled-coil domain containing 2)
- CPHXL (cytoplasmic polyadenylated homeobox like)
- MYT1L (myelin transcription factor 1 like)
- KCNE1 (potassium voltage-gated channel subfamily E regulatory subunit 1)
- SNX29 (sorting nexin 29)
- ADAMTSL5 (ADAMTS like 5)
- DRICH1 (aspartate rich 1)
- ABHD15 (abhydrolase domain containing 15)
- COX7A1 (cytochrome c oxidase subunit 7A1)
- APOBEC3H (apolipoprotein B mRNA editing enzyme catalytic subunit 3H)
- C11orf86 (chromosome 11 open reading frame 86)
- ARHGAP30 (Rho GTPase activating protein 30)
- BSX (brain specific homeobox)
- OC90 (otoconin 90)
- LMX1B (LIM homeobox transcription factor 1 beta)
- PRSS51 (serine protease 51)
- ZMYND15 (zinc finger MYND-type containing 15)
- CCDC8 (coiled-coil domain containing 8 subunit of 3M complex)
- ZNF784 (zinc finger protein 784)
- F11 (coagulation factor XI)
- BAIAP2L1 (BAR/IMD domain containing adaptor protein 2 like 1)
- CDH10 (cadherin 10)
- TMEM255A (transmembrane protein 255A)
- SLC17A6 (solute carrier family 17 member 6)
- DAW1 (dynein assembly factor with WD repeats 1)
- CNR2 (cannabinoid receptor 2)
- DTD2 (D-aminoacyl-tRNA deacylase 2)
- MMP21 (matrix metallopeptidase 21)
- MAPK11 (mitogen-activated protein kinase 11)
- SCNN1G (sodium channel epithelial 1 subunit gamma)
- PRAM1 (PML-RARA regulated adaptor molecule 1)
- SLITRK1 (SLIT and NTRK like family member 1)
- AMER2 (APC membrane recruitment protein 2)
- PRSS22 (serine protease 22)
- TCF20 (transcription factor 20)
- TMEM254 (transmembrane protein 254)
- TRAPPC12 (trafficking protein particle complex subunit 12)
- CNOT3 (CCR4-NOT transcription complex subunit 3)
- MUS81 (MUS81 structure-specific endonuclease subunit)
- H2BC12 (H2B clustered histone 12)
- KALRN (kalirin RhoGEF kinase)
- PRKD3 (protein kinase D3)
- MCF2L2 (MCF.2 cell line derived transforming sequence-like 2)
- L2HGDH (L-2-hydroxyglutarate dehydrogenase)
- BECN1 (beclin 1)
- ATAT1 (alpha tubulin acetyltransferase 1)
- EEIG1 (estrogen-induced osteoclastogenesis regulator 1)
- LHX8 (LIM homeobox 8)
- BTBD18 (BTB domain containing 18)
- RBM12 (RNA binding motif protein 12)
- SMCO2 (single-pass membrane protein with coiled-coil domains 2)
- PCDHGA6 (protocadherin gamma subfamily A, 6)
- MXD4 (MAX dimerization protein 4)
- RUNDC1 (RUN domain containing 1)
- CTBP1 (C-terminal binding protein 1)
- AOAH (acyloxyacyl hydrolase)
- C1orf21 (chromosome 1 open reading frame 21)
- GRIA4 (glutamate ionotropic receptor AMPA type subunit 4)
- ENTPD4 (ectonucleoside triphosphate diphosphohydrolase 4)
- RAE1 (ribonucleic acid export 1)
- COLEC11 (collectin subfamily member 11)
- ZNG1A (Zn regulated GTPase metalloprotein activator 1A)
- FAM20C (FAM20C golgi associated secretory pathway kinase)
- NGF (nerve growth factor)
- TRAFD1 (TRAF-type zinc finger domain containing 1)
- ARSK (arylsulfatase family member K)
- EIF2A (eukaryotic translation initiation factor 2A)
- COL11A1 (collagen type XI alpha 1 chain)
